Gene set: BRD-K29415052_NVP-BGT226_HT29_24_h_0.04_um
Species: Homo sapiens
Database: Harmonizome dataset LINCS L1000 CMAP Signatures of Differentially Expressed Genes for Small Molecules
Set type: small molecule perturbation
Association: gene-small molecule associations by differential expression of gene following small molecule perturbation
Measurement: gene expression by L1000 assay

Increased expression (149):
- AMDHD2 (amidohydrolase domain containing 2)
- TMC5 (transmembrane channel like 5)
- DUSP6 (dual specificity phosphatase 6)
- TPD52 (tumor protein D52)
- SPINK1 (serine peptidase inhibitor Kazal type 1)
- CDC42BPA (CDC42 binding protein kinase alpha)
- SULT1A1 (sulfotransferase family 1A member 1)
- ANK3 (ankyrin 3)
- ALDH3B1 (aldehyde dehydrogenase 3 family member B1)
- CEBPA (CCAAT enhancer binding protein alpha)
- MACF1 (microtubule actin crosslinking factor 1)
- PLPP3 (phospholipid phosphatase 3)
- TST (thiosulfate sulfurtransferase)
- GDF15 (growth differentiation factor 15)
- ATF4 (activating transcription factor 4)
- RIOK3 (RIO kinase 3)
- SPOCK1 (SPARC (osteonectin), cwcv and kazal like domains proteoglycan 1)
- ARHGAP29 (Rho GTPase activating protein 29)
- TOX3 (TOX high mobility group box family member 3)
- STK39 (serine/threonine kinase 39)
- PLCG2 (phospholipase C gamma 2)
- FBP1 (fructose-bisphosphatase 1)
- SQSTM1 (sequestosome 1)
- ANXA4 (annexin A4)
- SLC16A4 (solute carrier family 16 member 4)
- AKR1C2 (aldo-keto reductase family 1 member C2)
- PLPP2 (phospholipid phosphatase 2)
- TPD52L1 (TPD52 like 1)
- CRIP1 (cysteine rich protein 1)
- NBPF10 (NBPF member 10)
- AMIGO2 (adhesion molecule with Ig like domain 2)
- BHLHE41 (basic helix-loop-helix family member e41)
- NR3C1 (nuclear receptor subfamily 3 group C member 1)
- RALGDS (ral guanine nucleotide dissociation stimulator)
- SEMA3B (semaphorin 3B)
- MVP (major vault protein)
- RAB40B (RAB40B, member RAS oncogene family)
- WDTC1 (WD and tetratricopeptide repeats 1)
- TSPAN8 (tetraspanin 8)
- MGLL (monoglyceride lipase)
- SPATA20 (spermatogenesis associated 20)
- ERBB2 (erb-b2 receptor tyrosine kinase 2)
- SERPINB1 (serpin family B member 1)
- ALOX5AP (arachidonate 5-lipoxygenase activating protein)
- GULP1 (GULP PTB domain containing engulfment adaptor 1)
- 1060P11.3
- EDN1 (endothelin 1)
- CLDN18 (claudin 18)
- C14orf132 (chromosome 14 open reading frame 132)
- IDS (iduronate 2-sulfatase)
- LGALS3 (galectin 3)
- SULT1C2 (sulfotransferase family 1C member 2)
- CEACAM6 (CEA cell adhesion molecule 6)
- MAFF (MAF bZIP transcription factor F)
- MTCL1 (microtubule crosslinking factor 1)
- FXYD3 (FXYD domain containing ion transport regulator 3)
- GPATCH8 (G-patch domain containing 8)
- BTG1 (BTG anti-proliferation factor 1)
- IFI6 (interferon alpha inducible protein 6)
- ANKRD10 (ankyrin repeat domain 10)
- TXNIP (thioredoxin interacting protein)
- ABCC3 (ATP binding cassette subfamily C member 3)
- SULT1A2 (sulfotransferase family 1A member 2)
- RETREG2 (reticulophagy regulator family member 2)
- SNHG32 (small nucleolar RNA host gene 32)
- GRN (granulin precursor)
- MTMR11 (myotubularin related protein 11)
- PDZK1IP1 (PDZK1 interacting protein 1)
- AKR1C3 (aldo-keto reductase family 1 member C3)
- PIEZO2 (piezo type mechanosensitive ion channel component 2)
- MX2 (MX dynamin like GTPase 2)
- MLPH (melanophilin)
- ETV5 (ETS variant transcription factor 5)
- NDRG1 (N-myc downstream regulated 1)
- RAP1GAP (RAP1 GTPase activating protein)
- STX1A (syntaxin 1A)
- RABGAP1L (RAB GTPase activating protein 1 like)
- KDM3A (lysine demethylase 3A)
- CD55 (CD55 molecule (Cromer blood group))
- HNMT (histamine N-methyltransferase)
- POLD4 (DNA polymerase delta 4, accessory subunit)
- DRAM1 (DNA damage regulated autophagy modulator 1)
- GPX2 (glutathione peroxidase 2)
- BASP1 (brain abundant membrane attached signal protein 1)
- PLEKHA5 (pleckstrin homology domain containing A5)
- PPP1R3C (protein phosphatase 1 regulatory subunit 3C)
- CAPG (capping actin protein, gelsolin like)
- GALE (UDP-galactose-4-epimerase)
- GSAP (gamma-secretase activating protein)
- UCP2 (uncoupling protein 2)
- GCC2 (GRIP and coiled-coil domain containing 2)
- MINDY1 (MINDY lysine 48 deubiquitinase 1)
- COL9A2 (collagen type IX alpha 2 chain)
- GSN (gelsolin)
- CST3 (cystatin C)
- PFKL (phosphofructokinase, liver type)
- KRT18 (keratin 18)
- CDKN1C (cyclin dependent kinase inhibitor 1C)
- CLPX (caseinolytic mitochondrial matrix peptidase chaperone subunit X)
- ACBD3 (acyl-CoA binding domain containing 3)
- DNAJB2 (DnaJ heat shock protein family (Hsp40) member B2)
- PKD1P1 (polycystin 1, transient receptor potential channel interacting pseudogene 1)
- NUPR1 (nuclear protein 1, transcriptional regulator)
- SH3YL1 (SH3 and SYLF domain containing 1)
- TSPO (translocator protein)
- CTSE (cathepsin E)
- CRISP3 (cysteine rich secretory protein 3)
- VAT1 (vesicle amine transport 1)
- BACE2 (beta-secretase 2)
- SPINT1 (serine peptidase inhibitor, Kunitz type 1)
- EFNB2 (ephrin B2)
- SAT1 (spermidine/spermine N1-acetyltransferase 1)
- COL9A3 (collagen type IX alpha 3 chain)
- HOOK2 (hook microtubule tethering protein 2)
- FAM13B (family with sequence similarity 13 member B)
- ABCG1 (ATP binding cassette subfamily G member 1)
- CCL8 (C-C motif chemokine ligand 8)
- TCN1 (transcobalamin 1)
- TPP1 (tripeptidyl peptidase 1)
- LGALS8 (galectin 8)
- ASL (argininosuccinate lyase)
- PRKCZ (protein kinase C zeta)
- PRUNE2 (prune homolog 2 with BCH domain)
- HLA-E (major histocompatibility complex, class I, E)
- RETREG1 (reticulophagy regulator 1)
- OAS1 (2'-5'-oligoadenylate synthetase 1)
- HBP1 (HMG-box transcription factor 1)
- ORAI3 (ORAI calcium release-activated calcium modulator 3)
- SLC75A1 (solute carrier family 75 member 1)
- DAB2 (DAB adaptor protein 2)
- PERP (p53 apoptosis effector related to PMP22)
- SOX9 (SRY-box transcription factor 9)
- DST (dystonin)
- TUBA1A (tubulin alpha 1a)
- TCFL5 (transcription factor like 5)
- S100P (S100 calcium binding protein P)
- JMJD1C (jumonji domain containing 1C)
- TMPRSS3 (transmembrane serine protease 3)
- CYBA (cytochrome b-245 alpha chain)
- MET (MET proto-oncogene, receptor tyrosine kinase)
- GCNT3 (glucosaminyl (N-acetyl) transferase 3, mucin type)
- CFD (complement factor D)
- FOXO4 (forkhead box O4)
- ERBB3 (erb-b2 receptor tyrosine kinase 3)
- IRS2 (insulin receptor substrate 2)
- CTSA (cathepsin A)
- TFF1 (trefoil factor 1)
- SYT17 (synaptotagmin 17)
- ISG20 (interferon stimulated exonuclease gene 20)

Decreased expression (119):
- ADISSP (adipose secreted signaling protein)
- ADM (adrenomedullin)
- ALDH1A3 (aldehyde dehydrogenase 1 family member A3)
- ASPM (assembly factor for spindle microtubules)
- ATAD2 (ATPase family AAA domain containing 2)
- BIRC5 (baculoviral IAP repeat containing 5)
- BTG3 (BTG anti-proliferation factor 3)
- CALD1 (caldesmon 1)
- CCNA2 (cyclin A2)
- CCNF (cyclin F)
- CD163 (CD163 molecule)
- CD99 (CD99 molecule (Xg blood group))
- CDC20 (cell division cycle 20)
- CDC42 (cell division cycle 42)
- CDC45 (cell division cycle 45)
- CDK1 (cyclin dependent kinase 1)
- CDKN3 (cyclin dependent kinase inhibitor 3)
- CENPA (centromere protein A)
- CENPN (centromere protein N)
- CENPU (centromere protein U)
- CEP55 (centrosomal protein 55)
- CHEK2 (checkpoint kinase 2)
- CKS1B (CDC28 protein kinase regulatory subunit 1B)
- CKS2 (CDC28 protein kinase regulatory subunit 2)
- CSRP2 (cysteine and glycine rich protein 2)
- DLGAP5 (DLG associated protein 5)
- DNAJC9 (DnaJ heat shock protein family (Hsp40) member C9)
- DTL (denticleless E3 ubiquitin protein ligase adapter)
- EFEMP1 (EGF-like fibulin extracellular matrix protein 1)
- EIF1AX (eukaryotic translation initiation factor 1A X-linked)
- EMP1 (epithelial membrane protein 1)
- EMX2 (empty spiracles homeobox 2)
- FABP5 (fatty acid binding protein 5)
- FEN1 (flap structure-specific endonuclease 1)
- FGFBP1 (fibroblast growth factor binding protein 1)
- FKBP5 (FKBP prolyl isomerase 5)
- GINS1 (GINS complex subunit 1)
- GINS2 (GINS complex subunit 2)
- GJA1 (gap junction protein alpha 1)
- GRWD1 (glutamate rich WD repeat containing 1)
- H2AX (H2A.X variant histone)
- H2AZ2 (H2A.Z variant histone 2)
- H2BC8 (H2B clustered histone 8)
- HMBS (hydroxymethylbilane synthase)
- HMGB2 (high mobility group box 2)
- HMGCS1 (3-hydroxy-3-methylglutaryl-CoA synthase 1)
- HMMR (hyaluronan mediated motility receptor)
- HPRT1 (hypoxanthine phosphoribosyltransferase 1)
- LBR (lamin B receptor)
- LIG1 (DNA ligase 1)
- LMNB1 (lamin B1)
- MAD2L1 (mitotic arrest deficient 2 like 1)
- MAL (mal, T cell differentiation protein (MAL blood group))
- MCAM (melanoma cell adhesion molecule)
- MCM10 (minichromosome maintenance 10 replication initiation factor)
- MCM2 (minichromosome maintenance complex component 2)
- MCM3 (minichromosome maintenance complex component 3)
- MCM4 (minichromosome maintenance complex component 4)
- MCM5 (minichromosome maintenance complex component 5)
- MCM6 (minichromosome maintenance complex component 6)
- MELK (maternal embryonic leucine zipper kinase)
- METTL3 (methyltransferase 3, N6-adenosine-methyltransferase complex catalytic subunit)
- MYBL2 (MYB proto-oncogene like 2)
- NCAPG (non-SMC condensin I complex subunit G)
- NDUFB6 (NADH:ubiquinone oxidoreductase subunit B6)
- NEK2 (NIMA related kinase 2)
- NPY1R (neuropeptide Y receptor Y1)
- NSD2 (nuclear receptor binding SET domain protein 2)
- NUDT1 (nudix hydrolase 1)
- NUSAP1 (nucleolar and spindle associated protein 1)
- ODC1 (ornithine decarboxylase 1)
- OIP5 (Opa interacting protein 5)
- PAICS (phosphoribosylaminoimidazole carboxylase and phosphoribosylaminoimidazolesuccinocarboxamide synthase)
- PARP2 (poly(ADP-ribose) polymerase 2)
- PBK (PDZ binding kinase)
- PCNA (proliferating cell nuclear antigen)
- PDLIM1 (PDZ and LIM domain 1)
- PLK1 (polo like kinase 1)
- POLD2 (DNA polymerase delta 2, accessory subunit)
- POLE2 (DNA polymerase epsilon 2, accessory subunit)
- PRIM1 (DNA primase subunit 1)
- PRKAR2B (protein kinase cAMP-dependent type II regulatory subunit beta)
- PSMA2 (proteasome 20S subunit alpha 2)
- PTTG1 (PTTG1 regulator of sister chromatid separation, securin)
- PXMP2 (peroxisomal membrane protein 2)
- RANBP1 (RAN binding protein 1)
- RBP1 (retinol binding protein 1)
- RDX (radixin)
- RFC3 (replication factor C subunit 3)
- RFC4 (replication factor C subunit 4)
- RFC5 (replication factor C subunit 5)
- RRM1 (ribonucleotide reductase catalytic subunit M1)
- RRM2 (ribonucleotide reductase regulatory subunit M2)
- SCARB2 (scavenger receptor class B member 2)
- SKP2 (S-phase kinase associated protein 2)
- SLC39A8 (solute carrier family 39 member 8)
- SMC2 (structural maintenance of chromosomes 2)
- SPARC (secreted protein acidic and cysteine rich)
- STMN1 (stathmin 1)
- SUV39H1 (SUV39H1 histone lysine methyltransferase)
- TACC3 (transforming acidic coiled-coil containing protein 3)
- TCF4 (transcription factor 4)
- TCTN1 (tectonic family member 1)
- TFPI2 (tissue factor pathway inhibitor 2)
- THBS1 (thrombospondin 1)
- TK1 (thymidine kinase 1)
- TMPO (thymopoietin)
- TOP2A (DNA topoisomerase II alpha)
- TPX2 (TPX2 microtubule nucleation factor)
- TUBG1 (tubulin gamma 1)
- TWF1 (twinfilin actin binding protein 1)
- TYMS (thymidylate synthetase)
- UBE2C (ubiquitin conjugating enzyme E2 C)
- UGT2B17 (UDP glucuronosyltransferase family 2 member B17)
- VDAC3 (voltage dependent anion channel 3)
- VRK1 (VRK serine/threonine kinase 1)
- WT1 (WT1 transcription factor)
- YKT6 (YKT6 vesicular SNARE protein)
- ZWINT (ZW10 interacting kinetochore protein)
